Gene list: CA4
Species: Homo sapiens
Database: Harmonizome dataset LINCS L1000 CMAP CRISPR Knockout Consensus Signatures
Description: carbonic anhydrase IV. Carbonic anhydrases (CAs) are a large family of zinc metalloenzymes that catalyze the reversible hydration of carbon dioxide. They participate in a variety of biological processes, including respiration, calcification, acid-base balance, bone resorption, and the formation of aqueous humor, cerebrospinal fluid, saliva, and gastric acid. They show extensive diversity in tissue distribution and in their subcellular localization. This gene encodes a glycosylphosphatidyl-inositol-anchored membrane isozyme expressed on the luminal surfaces of pulmonary (and certain other) capillaries and proximal renal tubules. Its exact function is not known; however, it may have a role in inherited renal abnormalities of bicarbonate transport. [provided by RefSeq, Jul 2008] (NCBI Entrez Gene Database, 762)
Link: https://ncbi.nlm.nih.gov/gene/762
Set type: gene perturbation
Association: gene-gene associations by differential expression of gene A following perturbation of gene B
Measurement: gene expression by L1000 assay

Increased expression (249):
FGFR3, EIF1AY, RPS4Y1, HBB, CRIP2, KDM5D, SORD, ADO, PRKCB, DCXR, ZBTB18, NUSAP1, CST3, DEGS1, SLC37A4, HADHA, CPVL, TSPAN8, AKR7A2, TMSB15A, ACP3, DLGAP5, CEBPA, RAPSN, POLE2,
CCNF, GANAB, NMU, PIN1, CHKB, FKBP1B, OLFM4, RLIG1, AKAP7, FASN, IMPA2, SLC44A4, LEPR, ADIRF, PRDX2, GPSM2, MNDA, BEX1, STEAP1, DDHD2, PPP3CA, TPSAB1, NRGN, THYN1, DHCR24,
ZNF184, FBXO5, LANCL1, AGR2, TNFSF13B, B3GNT1, NRN1, LBR, OIP5, IDH2, HSD11B1, TM7SF2, SLC2A4RG, PCCA, FADS1, THAP12, FCER1A, CD2, ID4, LSM2, DACH1, KLHL23, GCA, SYNE2, TMEM106B,
PRIM1, HMGB3, CBR3, CDKN2C, RAD51AP1, DBF4, CDC7, PSRC1, CCNB2, SPC25, PRF1, ASRGL1, PPA2, SCNN1A, DMAC2L, RMI1, HMGB1, ACAT2, ITGB3BP, NUDT11, SDHAF3, CSGALNACT1, HMGN5, MYCN, GRAMD1C,
SIRT3, LGR5, DIRAS3, ELOVL6, SAXO6, YEATS4, CD9, LYZ, RPA3, LTBP2, SSBP2, BPHL, ST6GAL1, CENPU, KCND3, RAB20, ENC1, PIMREG, TARP, ENO2, NEK2, ECI2, HS3ST1, METRN, RNASE2,
C7, KIF15, NPAT, KRAS, ARG1, CTSK, TRMT5, SPTSSA, NFIB, GLUL, GINS1, MCM6, OLFM1, ASF1A, AKR7A3, EIF4E, DDOST, PTCH1, RNASEH2A, FBXO3, EFCAB11, H1-10, MFHAS1, CLGN, CCND2,
NQO2, LTBP1, TSPAN6, KIF20A, FANCL, MSMB, GGH, HELLS, GNAL, BIRC5, CKAP2, HOXC6, GLO1, GET1, MYB, ZNF443, RTN1, DPYSL2, AURKA, UBR7, FLOT2, ALDH3A2, HS2ST1, CYP39A1, SLC27A2,
MSMO1, CRLF1, PER3, PCP4, YPEL1, CSTF2T, ERI2, FZD5, MANSC1, SERINC5, OGFOD3, DFFB, DUT, RPS6KC1, AMACR, CD320, RXRA, KYAT3, SYBU, KIF18B, CSRP3, SEPHS1, LIG1, APIP, RDH11,
PHB2, LIPT1, ICMT, PGAP1, BCL11B, NEIL3, SELENOW, ENPP4, SLC19A1, RXYLT1, PLN, NPTX2, INSIG1, CBR4, ASH2L, SFTPC, ARL3, TCFL5, RNFT2, NCAPD3, LDAH, CCL5, APMAP, GATM, CEP15,
RAB25, SORBS1, ANGEL2, DCAF11, NAAA, PSPH, WNT5A, PSIP1, ALDH2, TOR3A, COCH, ZCCHC10, PCCB, IL27RA, NPY, NUP85, FGL2, FBP1, ACTL6A, CCNA2, AMD1, NTS, SPAG4, HPF1

Decreased expression (247):
HSPA1A, IFIT1, HSPB1, IFI27, DKK1, ISG15, CRYAB, MX1, KRT14, ATF3, XIC, RFTN1, SERPINB2, IFIT3, POSTN, GABRP, IFI44L, IER5, PLK2, C3, RND3, KRT23, LGALS3BP, ADM, ECM1,
GPRC5A, CHAC1, IFI6, IFI44, TNNC1, CXCL8, IKBKE, ANXA1, SCGB2A1, OXTR, KRT7, PEG10, HSPB8, KLF6, HERC6, SWAP70, CCN2, CDKN1A, MIR22HG, MVP, CA12, MYOF, ISG20, CLEC2B, FABP4,
THBS2, SP100, MMP1, TCTA, AREG, CEL, EGR1, TNFRSF10B, GADD45A, CD55, MAP1LC3B, SGK1, MFAP5, HSPA6, H2BC5, RSAD2, SNAI2, KLK10, SAT1, STC2, SPRR3, MX2, OLFML2A, TM4SF1, SAMD4A,
PMAIP1, FNDC3B, MGLL, GNAS, DIPK1A, CKM, NRCAM, TTN, RRAGD, CRABP2, TRIM22, STC1, SCGB2A2, AMIGO2, CLTB, AKR1B10, LXN, MITF, FHL2, TIPARP, ALDH1A1, MET, ASS1, OAS1, GPNMB,
VEGFA, AMOTL2, CHIC2, PPP1R15A, MAGEA3, OAS2, KLHL41, KRT17, SCD5, FTH1, UBE2L6, XAF1, SGCE, MYC, THBS1, MYBPC1, TIMM22, IFI16, DYNLL1, OAS3, MYL2, MARCKS, SMAD3, SLC2A5, SPINK1,
MYL1, DDX21, SQSTM1, RGS4, H1-2, FBN2, IL32, EMP1, CRABP1, VNN1, SLN, PERP, C1S, ADAMTS5, IRAG2, FGF9, CYTH1, HMOX1, HSPH1, DDIT3, DNAJB2, PRSS23, NUPR1, EGFL6, TFRC,
GCNT3, TRAF3IP2, ARMCX3, TFPI2, PODXL, ZFP36, ATP6V0E1, SCGB1D2, MBD2, DSP, SOX4, SLPI, INPP4B, BTF3P11, IFIT2, SP110, EEF1A2, SAMD9, MAFF, GRAMD2B, FGB, GBP2, RBMS1, POLDIP2, PARP12,
UXT, SIK1, NT5E, ABHD4, TNIP1, TMEM140, RGCC, FN1, AIM2, CDV3, MME, UPK1B, GEM, CD79B, NPC1, PSG5, SERPINE1, MYO1B, DST, ENTREP1, ZNF395, SASH1, H2AC6, PXDN, AKAP9,
RGS2, IL6, KLF4, SLC38A1, LAMB3, PTHLH, HBEGF, RHOBTB3, CLCA4, ATP6V1H, SLC6A14, MALL, LHFPL2, CAPN3, MBL2, RELB, LY96, PALLD, CTSL, ATP6V1D, TAX1BP3, RHCG, ETFB, PLXNC1, COL15A1,
ZFAND5, EPS8L2, NFKBIA, CIAO2B, HEG1, JMJD6, BAMBI, HSPA2, ABLIM1, TRANK1, KRT5, RIGI, AHNAK2, TNFRSF12A, KRT81, RGS13, VEGFC, MCM2, MXRA5, CD163, MTUS1, ACTA1
